Mebendazole Thp-1 Paired Samples GSE96544 1
Homo sapiens, Enrichr library RNAseq Automatic GEO Signatures Human

Study: GSE96544
Set type: genes differentially expressed between conditions of a GEO RNA-seq study

Up-regulated or higher (250):
ABCA1, ABHD2, ABL2, ACSL1, ADAMTS15, ADARB1, ADGRE2, ADPRHL1, AGAP3, AHR, ALPK3, ANKLE2, ANKRD10, ANXA1, ANXA2, ANXA5, ARHGAP21, ARHGAP31, ATP1B3, ATP2B1, B3GNT5, B4GALT1, BCL3, BCL6, BEX1,
BHLHE40, BIRC3, BMI1, BTG1, BTG2, C1orf21, C5AR1, CAPN2, CCL22, CD109, CD40, CD44, CD55, CD82, CD83, CD86, CDKN1A, CFLAR, CH507-42P11.8, CHMP1B, CHST2, CLDND1, CLIP2, COL6A1, COL6A2,
CPEB2, CPEB4, CREM, CSRNP1, CTNNA1, CTNNB1, CTSL, CXCL8, CXCR4, CYTH1, CYTH2, DDIT4, DDX60L, DENND5A, DLGAP4, DNAH17, DOCK4, DOT1L, DUSP4, DUSP6, EHD2, EMP3, EPAS1, ETS2, EZR,
FABP5, FABP5P7, FADS3, FLNB, FMNL1, FMNL2, FOSL2, FTH1, FURIN, FYN, GK, GLIPR1, GLS, GNA13, GPAT3, GPR157, GPR183, GRAMD1B, GTPBP2, HBEGF, HGSNAT, HIF1A, HIVEP2, HMOX1, ICAM1,
IFI30, IGFBP3, IL10RA, IL1B, IL1RN, IL4R, IL7R, IRAK2, ITGAV, ITGAX, JOSD1, JUN, JUND, KCTD20, KDM6B, KIFC3, KYNU, LAPTM4A, LFNG, LITAF, LPXN, MAFB, MALT1, MAP2K3, MAP4K4,
MARCKS, MAST2, MATK, MCL1, ME1, MELTF, METRNL, MFSD12, MT2A, MTSS1, MXD1, NAB2, NABP1, NAMPT, NCS1, NDEL1, NECTIN2, NEMP1, NFAT5, NFKB1, NFKB2, NFKBIA, NFKBID, NFKBIZ, NIBAN2,
NINJ1, NPC1, NPTX1, NR4A1, NRIP3, NRP1, NRP2, NT5E, NXF1, OTUD1, PDE4A, PDE4B, PDE4D, PEA15, PEAK1, PHF1, PHLDA1, PHLDB1, PIM3, PITPNA, PLAU, PLAUR, PLIN2, PNRC1, PPARD,
PPFIBP1, PPIF, PPP1R15A, PRDM1, PRKAG2, PRNP, PSD3, PTGS1, PTPN14, PTPN22, PTPRE, PTX3, RAB27B, RAB8B, RASSF8, REL, RELB, RHOB, RHOC, RND3, RP11-465B22.3, RUNX3, S100A10, SAMSN1, SAT1,
SDC2, SDC4, SGK1, SH2B3, SH2D2A, SH3BP5, SHOX2, SIPA1L1, SKIL, SLC16A10, SLC16A3, SLC38A2, SLC39A8, SLC43A2, SLC6A6, SLC7A11, SMOX, SNAI1, SNN, SNX33, SOD2, SPAG9, SPTAN1, SQSTM1, SRC,
STAT4, STX4, STXBP5, SYNJ2, TEAD1, TGFBI, THBS1, TMEM158, TNFAIP3, TNFRSF10B, TNFRSF1B, TOB1, TPM4, TRAF1, TSPOAP1, TTYH2, TUBA4A, UBR4, USP12, USP53, VEGFA, WTAP, ZC3H12A, ZNF697, ZNF704

Down-regulated or lower (250):
NRGN, CTSC, ACY1, DHCR24, PSTPIP2, PCM1, CX3CR1, QPRT, IRF5, FGD3, TUBA1B, ALDH18A1, P2RY8, FRY, MTHFD1L, ATIC, MRPL3, ARHGAP45, FCGR1A, KCTD12, RUVBL2, CD36, MEIOB, TARBP1, TTC7A,
BIN2, DCAF13, OTULINL, IRF8, IVD, GPATCH4, SLC19A1, CALM2, SYK, ROGDI, PHGDH, SIGMAR1, WDR3, ALAD, MDN1, DHRS9, RXFP1, ISOC2, RCSD1, PDLIM2, MCM2, SRM, FLOT2, RNASEH2B, FCGR1BP,
SLC29A1, TRAP1, SETDB2, IDH1, COLGALT1, RUSF1, ODC1, IMPACT, TDRD7, WDR12, ERCC2, MS4A6A, PA2G4, CAT, ALG3, PLPPR3, TMEM97, CACYBP, CCR2, LAIR1, MYB, TMEM50B, GAPT, EMB, DUSP7,
TXNIP, CBFA2T3, CELF2, TUBB, MTR, PRAME, LRP3, MNDA, LAP3, CYBB, PRPF19, TLR2, TM7SF3, MDH1, EPRS1, DNAJC10, NAGA, ARHGDIB, RAB3D, SIRPB1, MIF4GD, BRI3BP, IPO4, NARS1, TNS3,
HSPE1, IMPDH1, RXRA, RGS18, HDHD5, CA2, HSPA8, APEX1, TBC1D14, CALR, PALD1, COQ8A, CD33, PSMB8, PREX1, SPN, TRAF3IP3, MPI, TRGC2, IGSF6, PARP1, PSAT1, PAICS, VAMP8, XPO1,
NME1, FES, ERLIN1, TREM2, MFNG, C1orf162, COL8A2, MCM3, WDR77, NAIP, PLAC8, ANXA6, MTHFD1, C5, OAF, ITGAL, UBA7, CDC42EP3, LST1, PODXL2, PCYOX1L, PHB1, RAB44, ZNF692, FAM78A,
ADCY7, REPIN1, TMT1B, HSPB1, FARSB, ZFP69, PAQR8, PDIA4, TRIM14, TRGC1, LANCL1, RASGRP2, OSBPL1A, INPP5D, TIFAB, DEF6, PCYT2, PIK3CD, MRPL24, HDAC9, PLCB2, ATP8B4, AGPAT5, ATP5MC3, CNTRL,
PHACTR3, EARS2, FKBP4, PYCR1, FDFT1, FLT3, RPS6KA4, CLTCL1, NREP, CD244, PRAM1, VCAN, MRPL12, CPM, RRS1, NBEAL2, ABCE1, CLN6, SCARB1, MLEC, S100A9, LGALS9, CHLSN, ERLIN2, EVL,
APBB1IP, LMO2, FADS2, HSPD1, CARD9, CAD, FAR2, DHFR, IDH2, AKAP1, ANP32A, STEAP3, ALDH3B1, CD1D, NAT10, AK2, SORD, LARS1, RET, NLN, ECH1, SELPLG, GFI1, SMYD3, MGAT4A,
TASL, DOCK2, SEMA4A, SCAMP5, KIAA0930, MTMR4, SLC22A31, STING1, AGTRAP, ADGRG5, IARS1, CD300LF, UCP2, PYCARD, MPEG1, PRMT5, SLC8A1, HRH2, TMEM131L, TRPM2, RAD50, HMBS, ARRDC4, HMGN2, TAP2
